# Repression Dicer-Independent Trna Fragments GSE99769 1

Organism: Homo sapiens
Source: Enrichr library RNAseq Automatic GEO Signatures Human
Set type: genes differentially expressed between conditions of a GEO RNA-seq study

Up-regulated or higher (250):
ABCD3 AC006449.1 AC006449.2 AC074141.1 AC145212.2 AC254952.1 ADAR ADI1 ADM5 ADORA2A AGFG1 AGL AMD1 AMER1 AMMECR1 ANKIB1 ANKRD20A1 AP000687.1 AP1S3 API5 APOL2 ARF4 ARL1 ARL5A ASPM
ATP13A3 B2M B3GNT5 BAG2 BCCIP BST2 BZW1 C1GALT1C1 C5orf15 CAND1 CCDC117 CCL5 CCNL1 CCT6A CD164 CEP43 CFB CFL2 CHKA CHORDC1 CHPF2 CISD1 CMPK1 CMPK2 CMTM6
CTC-479C5.12 CTR9 CUL3 CXCL10 CYCS DCUN1D1 DDX17 DDX18 DDX3X DDX5 DDX60 DEGS1 DHX9 DICER1 DIS3 DNAJA1 DNAJC25 DTX3L ECT2 EEF1E1 EIF1AX EIF2AK2 EIF5A2 ENY2 EPSTI1
ERCC6L FAM3C FASTKD1 FASTKD5 FBXO28 FEN1 FKBP14 FLVCR1 FUBP1 G3BP1 G3BP2 GAPDHP29 GINS1 GLS GNB4 GNG10 GPHRA GPHRB GPR75-ASB3 H2AC19 H2BC17 HCLS1 HELZ2 HERC5 HERC6
HEXIM1 HIGD1A HIPK3 HMGCR HMGN3 HMOX1 HNRNPA1P43 HSPA4L HSPH1 IFI44 IFI44L IFI6 IFIH1 IFIT1 IFIT2 IFIT3 IFIT5 IFITM1 IFITM3 IRF7 IRF9 ISG15 JMJD6 LGALS3BP LIPA
LUC7L2 LYPLA1 MAP1A MAT2A MATR3 MCTS1 MED17 MGST1 MIGA1 MRPL19 MRPL50 MTERF1 MZT1 NAPEPLD NDC1 NEB NETO2 NOL11 NOP16 NUFIP2 NUS1 OAS1 OAS2 OAS3 OASL
OSTC OSTM1 PABIR2 PARP10 PARP9 PDE3B PLAGL2 PLSCR1 PML PNPT1 POLR2B POLR2K POLR3G POP1 PPP2R1B PRP4K PRPF38B PSME3 RALGAPA1P1 RARS1 RASGRP3 RBBP4P1 RBM12 RBM7 RBMXL1
RC3H2 REC8 RFK RIGI RP11-124L9.1 RP11-366M4.11 RP11-38C17.1 RP11-468E2.4 RP11-474G23.1 RP11-680G24.4 RRM2 RRS1 RSAD2 SAMD9 SAMD9L SAMHD1 SDHAF2 SEC23IP SEH1L SGK3 SHLD2 SLC1A3 SMG1P4 SMIM11B SMN2
SNRPB2 SON SP110 SPCS3 SREK1IP1 SRSF1 SRSF11 SRSF2 SRSF3 SSR3 STAT1 TARDBP TATDN2 TBK1 TCEAL8 TCEAL9 TDG TDRD7 TENT5A TEX10 TFB2M TFRC TM2D2 TMED5 TMED7
TMEM123 TMEM167A TMEM50B TMX1 TOR1AIP1 TRA2B TRAM1 TRIM21 TRIM25 TRMT10C TSLIG3A TUBD1 TWF1 UBAP2L UBE2FP1 UHMK1 ULK4P1 UTP3 VMA21 YOD1 ZBTB33 ZC3HAV1 ZCCHC10 ZNF207 ZRANB2

Down-regulated or lower (250):
SARS1, BTBD8, SERINC4, ADGRB1, TNNC1, MYO3B, JMJD7, SMN1, ASNS, GOLGA8R, AL135745.1, SYTL3, ATXN2L, COLGALT2, CTH, FGD5, ZDHHC8BP, KCNH5, CCDC170, PSAT1, AC008810.1, ATP6AP1L, IGHVII-30-43, ALPK2, HAPLN2,
SCN4A, GALNT16, CNOT6LP1, TNS1, CYP2D7, DGKQ, KIF25, RP11-456P18.2, CNTNAP1, NAT9, PIGQ, ZFP91-CNTF, TLCD5, GAB3, PCYOX1L, GFI1, SLCO2A1, AC023283.1, AC006486.9, SLC43A1, BBC3, ZNF536, TRIOBP, FAM53A, VIPR2,
OR13E1P, RAB19, NPRL3, ATP2B3, NHSL1, ZNF808, CDH23, SLIT3, SMOX, CIRBP, MMD2, ZNF688, AC243734.1, TAGAP, CA11, WNT6, GRID2IP, KIFC2, PRSS30P, FAM167A, AC096949.1, PYCR1, AC084219.2, ZFP2, AC104534.3,
RP11-44M6.3, INAFM1, IL9R, FOXL1, CDK18, FRS3, TLE2, NOXA1, SELENBP1, CTD-3138B18.4, PGAM1P7, FBXO43, METTL27, JDP2, AKNA, ERFE, MAPK11, RPS11P6, NRL, NAGLU, SCRG1, AL161905.1, SHMT2, PPM1M, ZC3H6,
RPL36A-HNRNPH2, PROB1, VWA7, GUSBP3, PACSIN1, RGPD2, CARS1, SLC7A5, ASS1, FAM86B1, VLDLR, URAHP, CYP4F8, SMIM11, WDR31, NAT14, PCK2, USH1G, AC007192.4, TMBIM1, ZACN, TAFAZZIN, IL21R, NOTUM, SAMD14,
G0S2, CNPPD1, CACNB1, CCDC88B, PLCXD1, TMEM129, CH17-296N19.1, ABHD14B, HINT2, NPAS3, LOXL4, INPP5E, EIF4EBP1, MNX1, ATF3, PAQR4, RP11-385D13.1, PIWIL4, DDR2, RP11-574F21.3, OXLD1, APOE, RYR1, PLXNB2, PEX11G,
SMIM14, CSPG4, FSTL4, WDR93, IRX4, UBALD2, LYRM9, DDIT3, SLC2A3P1, CTD-2287O16.1, CTD-2192J16.17, TMEM150C, ENKD1, AARD, TPRA1, ALDH1L1, NPDC1, LIMS2, PKD1P1, CEP131, HSD17B8, ZNF362, DENND6B, TMEM9, GPT2,
AC007325.4, RSPO3, LRRC24, TRIB3, CIMAP1D, CEBPB, CDH3, RMI2, OGDHL, RP5-864K19.6, PRH1-PRR4, ODAD4, SIX5, RP4-669L17.8, SLC6A9, TSC22D3, SPEG, VAV1, SLC22A11, PCSK4, DDIT4, SERPINF1, CCDC74B, ADPRHL1, COL6A2,
RP11-603B24.2, TMEM59L, LLNLF-176F2.1, MICALL2, CTD-2545G14.7, C1orf226, PIK3IP1, CBS, H6PD, CRTC1, D2HGDH, IRF2BPL, RAB24, GARRE1, FUT1, CPSF4, CDC42EP1, RNF215, R3HDM2, ERN1, COMP, CFAP263, BIN1, KLRG2, RP11-434D2.9,
BCAN, RPS6KA2, KISS1R, UNC5A, ADGRF1, HCN4, DYRK1B, TFAP4, RASA4B, TCEA1P2, CAPG, RP11-729L2.2, MUTYH, SPPL2B, LIMD2, CRACDL, AARS1, VEGFA, LAMA3, POLL, RP1-199J3.5, ZNF467, LRRC8D, SLC7A3, GPR137

Study: GSE99769
